Gene list: BE-70-CU78_0.1uM
Species: Homo sapiens
Database: Harmonizome dataset NIBR DRUG-seq U2OS MoA Box Gene Expression Profiles
Description: Dose=0.1uM, 8-(2,1,3-Benzoxadiazol-5-yl)-1,7-naphthyridin-6-amine, Phosphodiesterase IV Inhibitors;TNF-alpha Release Inhibitors targeting PDE2A (Novartis, 21360934)
Link: https://pubchem.ncbi.nlm.nih.gov/compound/21360934
Set type: drug perturbation
Association: gene-drug perturbation associations by differential expression of gene following drug perturbation
Measurement: gene expression by RNA-seq

Increased expression (63):
- ROMO1 (reactive oxygen species modulator 1)
- KRT17 (keratin 17)
- RPL37A (ribosomal protein L37a)
- MOGS (mannosyl-oligosaccharide glucosidase)
- COX8A (cytochrome c oxidase subunit 8A)
- EIF5AL1 (eukaryotic translation initiation factor 5A like 1)
- TMEM9 (transmembrane protein 9)
- SSR4 (signal sequence receptor subunit 4)
- RPS15 (ribosomal protein S15)
- CALR (calreticulin)
- HSPB1 (heat shock protein family B (small) member 1)
- RPS27 (ribosomal protein S27)
- MDK (midkine)
- RPL18 (ribosomal protein L18)
- TIMP1 (TIMP metallopeptidase inhibitor 1)
- SNRPB (small nuclear ribonucleoprotein polypeptides B and B1)
- NDUFA9 (NADH:ubiquinone oxidoreductase subunit A9)
- TMEM109 (transmembrane protein 109)
- GSDMD (gasdermin D)
- LGALS1 (galectin 1)
- LSM7 (LSM7 homolog, U6 small nuclear RNA and mRNA degradation associated)
- NT5C (5', 3'-nucleotidase, cytosolic)
- CD81 (CD81 molecule)
- RABAC1 (Rab acceptor 1)
- TPM2 (tropomyosin 2)
- NDUFB7 (NADH:ubiquinone oxidoreductase subunit B7)
- TIMM44 (translocase of inner mitochondrial membrane 44)
- PPDPF (pancreatic progenitor cell differentiation and proliferation factor)
- MYL6 (myosin light chain 6)
- SLC3A2 (solute carrier family 3 member 2)
- CCDC12 (coiled-coil domain containing 12)
- PLXNB2 (plexin B2)
- CST3 (cystatin C)
- MIIP (migration and invasion inhibitory protein)
- NPPC (natriuretic peptide C)
- SEC61A1 (SEC61 translocon subunit alpha 1)
- PDLIM4 (PDZ and LIM domain 4)
- SLC16A9 (solute carrier family 16 member 9)
- RPL28 (ribosomal protein L28)
- PLEC (plectin)
- MAP7D1 (MAP7 domain containing 1)
- BOP1 (BOP1 ribosomal biogenesis factor)
- MAPKAPK2 (MAPK activated protein kinase 2)
- GAPDH (glyceraldehyde-3-phosphate dehydrogenase)
- LOC112694756 (uncharaterized LOC112694756)
- CLU (clusterin)
- PDRG1 (p53 and DNA damage regulated 1)
- NDUFA3 (NADH:ubiquinone oxidoreductase subunit A3)
- NF2 (NF2, moesin-ezrin-radixin like (MERLIN) tumor suppressor)
- MVP (major vault protein)
- MFAP2 (microfibril associated protein 2)
- APRT (adenine phosphoribosyltransferase)
- EPHB3 (EPH receptor B3)
- EIF6 (eukaryotic translation initiation factor 6)
- HYAL2 (hyaluronidase 2)
- SSNA1 (SS nuclear autoantigen 1)
- PTOV1 (PTOV1 extended AT-hook containing adaptor protein)
- SNRPA (small nuclear ribonucleoprotein polypeptide A)
- GALE (UDP-galactose-4-epimerase)
- YIF1A (Yip1 interacting factor homolog A, membrane trafficking protein)
- ARFRP1 (ARF related protein 1)
- TRAP1 (TNF receptor associated protein 1)
- UBE2C (ubiquitin conjugating enzyme E2 C)

Decreased expression (149):
- PRKRA (protein activator of interferon induced protein kinase EIF2AK2)
- HMGB1 (high mobility group box 1)
- FBH1 (F-box DNA helicase 1)
- MAGEA12 (MAGE family member A12)
- ACTL6A (actin like 6A)
- CHCHD1 (coiled-coil-helix-coiled-coil-helix domain containing 1)
- RXYLT1 (ribitol xylosyltransferase 1)
- FYTTD1 (forty-two-three domain containing 1)
- RNF11 (ring finger protein 11)
- EIF4G2 (eukaryotic translation initiation factor 4 gamma 2)
- GOLGA7 (golgin A7)
- PRKAB1 (protein kinase AMP-activated non-catalytic subunit beta 1)
- VTA1 (vesicle trafficking 1)
- COA4 (cytochrome c oxidase assembly factor 4 homolog)
- DDX17 (DEAD-box helicase 17)
- SELENOT (selenoprotein T)
- MAGEA3 (MAGE family member A3)
- PGK1 (phosphoglycerate kinase 1)
- RPS4X (ribosomal protein S4 X-linked)
- IFT27 (intraflagellar transport 27)
- CAV1 (caveolin 1)
- RAB5IF (RAB5 interacting factor)
- DNAJC25-GNG10 (DNAJC25-GNG10 readthrough)
- LRRC37B (leucine rich repeat containing 37B)
- TWF1 (twinfilin actin binding protein 1)
- PEX11B (peroxisomal biogenesis factor 11 beta)
- COMMD7 (COMM domain containing 7)
- PCNT (pericentrin)
- PCLAF (PCNA clamp associated factor)
- WTAP (WT1 associated protein)
- CMTM3 (CKLF like MARVEL transmembrane domain containing 3)
- ACOT9 (acyl-CoA thioesterase 9)
- RPS8 (ribosomal protein S8)
- NTAN1 (N-terminal asparagine amidase)
- BCAS2 (BCAS2 pre-mRNA processing factor)
- AZIN1 (antizyme inhibitor 1)
- MDM2 (MDM2 proto-oncogene)
- HMGN3 (high mobility group nucleosomal binding domain 3)
- NIPA1 (NIPA magnesium transporter 1)
- SRSF9 (serine and arginine rich splicing factor 9)
- RPL12 (ribosomal protein L12)
- RPL9 (ribosomal protein L9)
- MAP2K1 (mitogen-activated protein kinase kinase 1)
- RPS27A (ribosomal protein S27a)
- TMEM138 (transmembrane protein 138)
- DDX56 (DEAD-box helicase 56)
- RPS12 (ribosomal protein S12)
- PTPN21 (protein tyrosine phosphatase non-receptor type 21)
- SMC4 (structural maintenance of chromosomes 4)
- TMSB4X (thymosin beta 4 X-linked)
- RPL5 (ribosomal protein L5)
- EID1 (EP300 interacting inhibitor of differentiation 1)
- LIN7C (lin-7 cell polarity scaffold C)
- CALM2 (calmodulin 2)
- HS6ST1 (heparan sulfate 6-O-sulfotransferase 1)
- C12orf75 (chromosome 12 open reading frame 75)
- CREG1 (cellular repressor of E1A stimulated genes 1)
- SGMS1 (sphingomyelin synthase 1)
- HRNR (hornerin)
- ZNF268 (zinc finger protein 268)
- USP32 (ubiquitin specific peptidase 32)
- CDKN2D (cyclin dependent kinase inhibitor 2D)
- COA5 (cytochrome c oxidase assembly factor 5)
- PPP1CC (protein phosphatase 1 catalytic subunit gamma)
- AKR1B1 (aldo-keto reductase family 1 member B)
- PRDX3 (peroxiredoxin 3)
- ACTR10 (actin related protein 10)
- UTP25 (UTP25 small subunit processome component)
- NDUFS3 (NADH:ubiquinone oxidoreductase core subunit S3)
- MAGEC1 (MAGE family member C1)
- PCMT1 (protein-L-isoaspartate (D-aspartate) O-methyltransferase)
- USP34 (ubiquitin specific peptidase 34)
- DIAPH3 (diaphanous related formin 3)
- BEST1 (bestrophin 1)
- IFT52 (intraflagellar transport 52)
- SERINC3 (serine incorporator 3)
- SMARCC1 (SWI/SNF related BAF chromatin remodeling complex subunit C1)
- FKBP1A (FKBP prolyl isomerase 1A)
- NCOR1 (nuclear receptor corepressor 1)
- FBXO25 (F-box protein 25)
- SPG21 (SPG21 abhydrolase domain containing, maspardin)
- EID2B (EP300 interacting inhibitor of differentiation 2B)
- PPP4R1 (protein phosphatase 4 regulatory subunit 1)
- ZNF622 (zinc finger protein 622)
- TPM3 (tropomyosin 3)
- CBFB (core-binding factor subunit beta)
- CMPK1 (cytidine/uridine monophosphate kinase 1)
- TTC39C (tetratricopeptide repeat domain 39C)
- TTLL10 (tubulin tyrosine ligase like 10)
- SMCR8 (SMCR8-C9orf72 complex subunit)
- PAPOLA (poly(A) polymerase alpha)
- TYMS (thymidylate synthetase)
- TMEM230 (transmembrane protein 230)
- MFAP3L (microfibril associated protein 3 like)
- EXOC5 (exocyst complex component 5)
- PRPF38B (pre-mRNA processing factor 38B)
- HDGFL3 (HDGF like 3)
- CBY1 (chibby 1, beta catenin antagonist)
- GABRB3 (gamma-aminobutyric acid type A receptor subunit beta3)
- RPS13 (ribosomal protein S13)
- SLC25A5 (solute carrier family 25 member 5)
- CCDC32 (coiled-coil domain containing 32)
- ERCC8 (ERCC excision repair 8, CSA ubiquitin ligase complex subunit)
- NDST2 (N-deacetylase and N-sulfotransferase 2)
- POTEF (POTE ankyrin domain family member F)
- RERG (RAS like estrogen regulated growth inhibitor)
- HADH (hydroxyacyl-CoA dehydrogenase)
- DUT (deoxyuridine triphosphatase)
- PSMD9 (proteasome 26S subunit, non-ATPase 9)
- KTN1 (kinectin 1)
- TMEM200C (transmembrane protein 200C)
- VAMP7 (vesicle associated membrane protein 7)
- NFKBIA (NFKB inhibitor alpha)
- ANXA5 (annexin A5)
- UBE2F (ubiquitin conjugating enzyme E2 F (putative))
- ACAD9 (acyl-CoA dehydrogenase family member 9)
- MACF1 (microtubule actin crosslinking factor 1)
- TPT1 (tumor protein, translationally-controlled 1)
- KIF4A (kinesin family member 4A)
- MAPK6 (mitogen-activated protein kinase 6)
- SLC25A3 (solute carrier family 25 member 3)
- SND1 (staphylococcal nuclease and tudor domain containing 1)
- DCAF12 (DDB1 and CUL4 associated factor 12)
- RCN1 (reticulocalbin 1)
- NECAP2 (NECAP endocytosis associated 2)
- ZPR1 (ZPR1 zinc finger)
- CWC27 (CWC27 spliceosome associated cyclophilin)
- RPAP1 (RNA polymerase II associated protein 1)
- EDEM1 (ER degradation enhancing alpha-mannosidase like protein 1)
- C2CD3 (C2 domain containing 3 centriole elongation regulator)
- C5orf24 (chromosome 5 open reading frame 24)
- TRIM27 (tripartite motif containing 27)
- RPS6 (ribosomal protein S6)
- PPCS (phosphopantothenoylcysteine synthetase)
- EIF3L (eukaryotic translation initiation factor 3 subunit L)
- LCTL (lactase like)
- KBTBD4 (kelch repeat and BTB domain containing 4)
- KIAA1191 (KIAA1191)
- TOMM20 (translocase of outer mitochondrial membrane 20)
- ZBED1 (zinc finger BED-type containing 1)
- RPS3A (ribosomal protein S3A)
- SSRP1 (structure specific recognition protein 1)
- DCTN5 (dynactin subunit 5)
- RPS6KA1 (ribosomal protein S6 kinase A1)
- CFH (complement factor H)
- ARAP3 (ArfGAP with RhoGAP domain, ankyrin repeat and PH domain 3)
- ENTPD7 (ectonucleoside triphosphate diphosphohydrolase 7)
- TARDBP (TAR DNA binding protein)
- MIURF (mitochondrial elongation factor 1 upstream open reading frame)
